Comprehensive Analyses Differentially Hantaan GSE133751 1
Homo sapiens, Enrichr library RNAseq Automatic GEO Signatures Human

Study: GSE133751
Set type: genes differentially expressed between conditions of a GEO RNA-seq study

Up-regulated or higher (250):
AC009950.1, ACKR3, ACOT7, ADAR, AGRN, ANGPTL1, ANKFY1, ANKIB1, APOL1, APOL2, APOL3, APOL6, ATF3, B2M, BATF2, BLZF1, BST2, BTN3A1, BTN3A2, BTN3A3, C4orf33, CALCOCO2, CASP1, CCL5, CCND3,
CD68, CEACAM1, CFB, CFH, CFLAR, CHMP5, CHSY1, CMPK2, CMTR1, CNP, CSF1, CST3, CTHRC1, CTSO, CTSS, CX3CL1, CXCL10, CXCL11, CXCL16, DDX60, DDX60L, DHX58, DTX3L, EIF2AK2, ELF1,
EPSTI1, ERAP1, ERAP2, ETV7, FBXO6, FMR1, FNDC3A, GABRE, GBP1, GBP2, GBP3, GBP4, GBP5, GCH1, GMPR, GNB4, GOLM1, GPR180, GSDMD, GTPBP1, GTPBP2, GVINP1, H1-0, H2BC26, HAPLN3,
HCG4P5, HELZ2, HERC5, HERC6, HES4, HIRA, HLA-A, HLA-B, HLA-C, HLA-F, IDO1, IFI16, IFI27, IFI30, IFI35, IFI44, IFI44L, IFI6, IFIH1, IFIT1, IFIT2, IFIT3, IFIT5, IFITM1, IFITM3,
IL15RA, IL33R, IL7R, IRF1, IRF2, IRF7, IRF9, ISG15, ISG20, JADE2, KLF4, LAMP3, LAP3, LGALS3BP, LGALS8, LGALS9, LGALS9B, LGMN, LIPA, LNPEP, LY6E, MAP2, MASTL, MDK, MLKL,
MOB3C, MOV10, MX1, MX2, MYCBP2, MYD88, N4BP1, NCOA7, NLRC5, NMI, NR3C1, NRCAM, NT5C3A, NT5E, NUB1, OAS1, OAS2, OAS3, OASL, OGFR, OR52K3P, PARP10, PARP12, PARP14, PARP4,
PARP9, PATL1, PCGF5, PCNX1, PHF11, PI4K2B, PLA2G4A, PLEKHA4, PLSCR1, PMAIP1, PML, PMP22, PNPT1, PPM1K, PSMA6, PSMB10, PSMB8, PSMB9, PSME1, PSME2, PTGS2, RAPGEF5, RBCK1, RICTOR, RIGI,
RNF114, RNF19B, RNF213, RNF31, RP11-234B24.6, RP11-383F6.1, RSAD2, RTP4, SAMD9, SAMD9L, SAMHD1, SAT1, SCARB2, SERPINB1, SHFL, SHISA5, SLC15A3, SLC16A4, SLC25A28, SLC2A3, SLFN5, SMARCA5, SMCHD1, SP100, SP110,
SPATS2L, SPHK1, STAT1, STAT2, STOM, STX17, TAP1, TAP2, TAPBP, TAPBPL, TDRD7, TENT5A, THEMIS2, TIPE3, TLDC2, TLR3, TMEM140, TMEM62, TNFAIP2, TNFAIP3, TNS1, TRAFD1, TRANK1, TREX1, TRIM14,
TRIM21, TRIM22, TRIM25, TRIM26, TRIM38, TRIM5, TRIM56, TRIM6, TRIM69, TXNIP, TYMP, UBA7, UBE2L6, UNC93B1, USP18, VCAM1, WARS1, XAF1, XRN1, ZC3HAV1, ZCCHC2, ZDHHC4P1, ZFYVE26, ZMYND8, ZNFX1

Down-regulated or lower (250):
MRPL45, SLC25A5, WNT9A, FLRT2, WASF3, AC012314.2, EEF1A1, RPL13A, TRBC2, RPS20, H4C13, TMEM256, H2BC8, KRT18, MKKS, SLC9A7, PTDSS1, RP11-113D6.10, RASSF2, H2AC6, RPL27A, TMA7, RPL23A, LDHB, FILIP1,
VPS51, H4C3, DALRD3, LGR4, RPL24, CORO1A, MRPS6, ZMAT3, RPL17, SVIP, RPL9P8, MAL2, RPL10A, MAN1A2, H4C8, ARHGAP28, RPL31, PPP1R9A, LRRC75A, TOMM6, ABCA3, SLC5A3, CTD-2021K4.1, NOA1, ALDH1A1,
C14orf132, PRKACB, CBX5, ARB2A, GCAT, AP1S2, SPTBN2, RPS8, RPL23, AGPAT5, WNT3, HINT1, NDUFAF8, TRIM2, CCDC85A, EEF2, RPLP1, TULP4, H2AZ2, EEF1G, MLEC, MVD, SEC11A, RP11-456N14.6, RPL26,
CCDC178, LYRM4, PABPC1, TPT1, RALB, EEF1B2, RPL10, BFSP1, RPS27A, RPS25, DSEL, MEGF8, RPL7P9, RPS4X, CHMP3, TMEM170B, TLE2, RPS7, NUCKS1, RP11-322E11.6, RACK1, APEX1, RPL7A, ATP5PB, RPS17,
RPL18, EIF3F, OR2C3, RPL21, RPL27, RPL37A, H2AC8, RPS10, BZW2, CRTAP, RPS15A, ANP32A, RPS29, RPS3A, PREPL, AC012314.3, MMP16, EIF4B, CHP1, HMGB3, UBTF, RPL4, ACO1, H2AZ1, RPL6,
HNRNPA1, CCNI, EIF3K, CNIH1, ADI1, DPY19L3, RPL30, STRA13, RPS3AP5, GLTP, RPL22, RPS14, NMRK1, RPL32P29, GAB1, SLC25A23, SLC25A6, MYH10, SORT1, RPL15, RPL36A, CLDN11, OXA1L, PEG10, MSI2,
RPS2P5, GATD1, NALF1, FGF8, NUDT4, ELMOD2, MYCN, NPM1, RPL9, MTURN, MT-CO3, DELE1, TSN, SLC25A3, QARS, EEF1A1P6, RPS18, H3C6, PRKAR2A, EIF2S3, AC012314.1, PNRC1, CLN8, SLX1B, PCDH9,
DTYMK, TP53INP1, RPL7, RPL35A, ZNF785, ADCY10P1, CYTL1, RPS6, COL4A5, H4C2, BTF3, UNC119B, MTMR2, NAP1L1, ITGA6, RPL13, AC012314.5, RPS13, COMMD6, ATPSCKMT, AC012314.4, ITGB8, SWI5, TNFRSF10D, PINK1,
EIF3E, RFLNB, IPO5, MRPL30, KIF1C, BACH2, RPS24, TTLL5, NOP53, RPSA, FAM89A, FOCAD, ATP5F1A, TMEM50B, ITGAE, RPS21, H4C5, CASTOR2, MBOAT2, AC012314.6, EIF3L, RCC1, PGD, RPL3, UQCRB,
RPL5, H3-3A, SPCS3, RPL14, RPS2, RPS3, RPS23, MRPS27, SMIM7, TOP6BL, RPLP0, NACA, RPS4Y1, HOMER3, RBM3, IMPDH2, STMN1, IGBP1, UBE4B, AHCY, DACH1, KLHL4, MDFIC, DIPK2A, CCNG2
